Rifabutin-1500 mg/kg in CMC-Rat-Liver-5d
Rattus norvegicus, Enrichr library DrugMatrix

Set type: genes differentially expressed in rat or human cells and tissues after a compound
Resource: https://ntp.niehs.nih.gov/drugmatrix/

Up-regulated or higher (294):
Abcb11, Abcc2, Abcc3, Abhd14b, Abhd17c, Abhd2, Acsl4, Acsm2, Acss2, Adamtsl4, Afg3l2, Ak3, Akr1c14, Akr1d1, Akr7a3, Akt2, Alcam, Aox1, Ap1ar, Apoa1, Araf, Arf4, Aspg, Tat, Atp1b1,
Atp5f1c, Atp5f1d, Atp5mc1, Atp5mc3, Atp6v1c1, Azgp1, Bet1, Bri3, C17h6orf62-ps1, C1qbp, Ca5a, Cavin3, Ccs, Cdc50b, Cdh1, Cfi, Churc1, Cidea, Cisd1, Cltc, Clu, Cnppd1, Commd5, Comt, Comtd1,
Copa, Cops9, Copz1, Cp, Cpn1, Cpped1, Crb3, Creg1, Cstb, Cth, Ctsd, Ctsf, Ctsl, Cyb5a, Cyp2c6, Cyp3a18, Cyp3a23-3a1, Cyp3a9, Cyp51, Cyp7a1, Degs1, Dgat2, Dmgdh, Dpp4, Dpp7,
Dram2, Dynll2, Ebp, Ebpl, Eci3, Egln1, Eif2s2, Eif3g, Eif4ebp1, Emc3, Epcam, Ephx1, Erlin1, Esd, Etf1, Ethe1, F5, Fabp2, Fads1, Fads2, Fah, Fbxo6, Fkbp1a, Fmo3, Fmo5,
Ftcd, Fth1, Gabarap, Gamt, Gdf11, Gdi2, Glmp, Glyatl2, Gna15, Gnptg, Gpnmb, Gsr, Gsta2, Gstm1, Gsta3, Gstt3, Gys2, Havcr1, Hmga2, Hmgcr, Hmgcs1, Hmgn1, Hmox1, Hnrnpk, Hpn, Hspa8,
Hspb8, Iah1, Icam1, Idi1, Igfbp2, Insig2, Itih4, Kcna2, Kti12, Lamtor1, Lamtor2, Lhpp, LOC120102456, Lsr, Lss, Lurap1l, Lyplal1, Mal2, Manba, Mat1a, Mfsd2a, Mgst1, Mif, Minpp1, Mrfap1,
Mrpl17, Mrps12, Mrps24, Msmo1, Mtarc1, Mtch2, Mvk, Myadm, Myh9, Ndufaf8, Ndufb8, Nek6, Ninj1, Nit1, Nlgn2, Nme2, Nme3, Npc2, Nqo1, Nsdhl, Nudt21, Nudt4, Orm1, P2ry2, P4hb,
Pabir1, Pawr, Pbld1, Pcbp1, Pecr, Pef1, Perp, Pgrmc1, Phb2, Pigr, Plaat3, Plbd2, Plin3, Plpp2, Plpp3, Pmvk, Pnpla2, Pole4, Pon1, Pon2, Ppm1a, Ppp1cb, Ppp2ca, Ppp2cb, Ppp2r1b,
Prdx1, Prelid1, Prlr, Prodh2, Psma1, Psma4, Psma5, Psmb3, Psmd3, Psmd4, Rab11a, Rab4a, Rab5if, Rad23b, Rbm3, Rcbtb2, Rdh11, Reep6, Rex1bd, RGD1564906, RGD1565157, Rheb, Rnf130, Rpl10, Rpl10a,
Rpl12, Rps10, Rps20, Rps8, Rpsa, Rrbp1, Sc5d, Sdhd, Sec11a, Selenof, Selenop, Serf2, Serpina10, Serpind1, Slc20a1, Slc22a18, Slc2a2, Slc38a3, Slc38a4, Slc3a2, Slc40a1, Smim14, Smpd1, Snrnp25, Snw1,
Snx3, Sptbn1, Sqor, Srsf5, Stap2, Stard10, Sult1a1, Sult2a1, Tceal8, Timcc, Timm17a, Timm23, Tm4sf4, Tmed2, Tmem134, Tmem205, Tmem254, Tmem97, Tmt1a, Tollip, Tpp1, Tprg1l, Tpsb2, Tpt1, Tspan31,
Tubb4b, Txn1, Uap1l1, Ube2f, Ube2z, Ugdh, UGT1A6, Urah, Uso1, Usp5, Vdac2, Vdac3, Vmp1, Vps29, Wbp2, Wsb2, Xylb, Zwint

Down-regulated or lower (306):
Aadac, Abat, Abcc6, Acaa2, Acadl, Acadm, Acads, Acadvl, Acat1, Acox1, Acsl1, Adh1c, Adora3, Adtrp, Agt, Ahcy, Aifm1, Alad, Alas2, Alb, Aldh3a2, Amacr, Ang, Ankrd13c, Apcs,
Apoa2, Apoa5, Apoc1, Apoe, Arap1, Arhgef19, Asgr1, Atf3, Atp5f1a, Atp5mf, Atp6ap2, Avpr1a, Baat, Bckdhb, Bkgd, Bola1, Btg2, C1qa, C1qb, C3, C4bpa, C4bpb, C5h1orf50, C9, Ca3,
Cand1, Carhsp1, Ccl6, Cd14, Cd302, Cd63, Cd74, Cdc50a, Cdh17, Cdo1, Cela1, Ces1c, Cideb, Cisd3, Clec4f, Clk4, Clpx, Cox7b, Cpb2, Cpq, Crot, Crym, Csad, Csrp1, Ctsc,
Ctsh, Cxcl12, Cyp2a2, Cyp2c11, Cyp2f4, Cyp4f6, Dcxr, Ddc, Decr1, Depp1, Dhrs3, Dhtkd1, Diaph1, Dio1, Dlc1, Dnase1l3, Dus1l, Dusp11, Echdc2, Echs1, Ehhadh, Eif5, Eln, Enpep, Enpp3,
Ephx2, Erp29, Etfb, Fabp1, Fabp7, Fahd2a, Fasn, Fbxo9, Fcgrt, Fcna, Fetub, Fgb, Flna, Fmo1, G6pc1, Gbe1, Gc, Gck, Gckr, Gjb1, Gk, Glul, Gnmt, Grhpr, Gucy1b2,
H1f0, Haao, Hadh, Hadhb, Hal, Hao2, Herpud1, Hibadh, Hrg, Hsd17b10, Hsd17b2, Hsd17b6, HSD3B, Hspa5, Hspe1, Ibsp, Igfbp3, Il1rap, Inpp5d, Ip6k1, Isca2, Itih3, Itpa, Ivd, Jchain,
Kank1, Kctd6, Khk, Pnp, Kynu, Lamp1, Ldha, Ldhal1, Lipc, Lman1, LOC120101643, LOC685548, Lrp1, Ltbp4, Macrod1, Maob, Map2k5, Mbl1, Mgat4b, Mpst, Mrpl16, Mrpl18, Mrpl27, Mrpl28, Msrb1,
Mst1, Mtarc2, Ndufa3, Ndufb10, Ndufb7, Nedd4l, Nedd8, Nfib, Nnt, Notch2, Nr1h3, Nr1h4, Nrep, Nt5e, Oaf, Oplah, Osgin1, Otc, Papss2, Park7, Pccb, Pck1, Pcolce, Pdia3, Pgk1,
Phlda3, Pitpnb, Pklr, Plekhb1, Plg, Pmpca, Pnrc1, Pc, Popdc2, Ppa1, Ppcs, Ppp1r3c, Prdx4, Prkd3, Proc, Prph, Psme1, Rack1, Rarres2, Rb1, Rbis, Rdh16, Retsat, RGD1561181, Rida,
Rnase4, Rnf8, Rpl32, Rpl39, Rps17, Rps3a, Rps6, RT1-Da, Sar1b, Scp2, Sdc2, Sdhb, Sephs2, Serpina3c, Serpina3m, Serpina3n, Serping1, Sert1, Shmt2, Slc16a1, Slc19a2, Slc22a7, Slc25a30, Slc37a4, Slc38a2,
Slc39a8, Slc46a1, Slco2b1, Smad5, Sod1, Sod2, Son, Sorbs1, Sparc, Spp2, Srd5a1, St3gal6, Stac3, Stmn1, Stmp1, Sts, Stt3b, SULT1C1, Sult1e1, Tacr1, Tagln2, Tcp1, Tgoln2, Tle5, Tmbim6,
Tmed7, Tmed9, Tmem150a, Tmem176a, Tob2, Tram1, Tsc22d1, Tsku, Tst, Ttc13, Ttn, Tubb5, Txnip, Ugp2, Ugt2b15, Upb1, Uqcc2, Uqcrc2, Uqcrh, Urod, Usp14, Vegfa, Vtn, Wbp1l, Wfdc2,
Xpo7, Yipf1, Zfp260, Zfp354a, Zfp36l1, Znrf1
